# Torkinib_KATO III

Organism: Homo sapiens
Source: Harmonizome dataset Tahoe Therapeutics Tahoe 100M Perturbation Atlas
Set type: drug perturbation
Association: gene-drug perturbation associations by differential expression of gene following drug perturbation
Measurement: gene expression by RNA-seq

Torkinib perturbation in KATO III cell line (Tahoe Therapeutics)

Increased expression (100):
- HSPA5 (heat shock protein family A (Hsp70) member 5)
- LMO7 (LIM domain 7)
- HSP90AA1 (heat shock protein 90 alpha family class A member 1)
- EZR (ezrin)
- FTH1 (ferritin heavy chain 1)
- MBNL2 (muscleblind like splicing regulator 2)
- ANXA1 (annexin A1)
- MYOF (myoferlin)
- PPP1R15A (protein phosphatase 1 regulatory subunit 15A)
- AREG (amphiregulin)
- ATXN1 (ataxin 1)
- HSP90AB1 (heat shock protein 90 alpha family class B member 1)
- ERRFI1 (ERBB receptor feedback inhibitor 1)
- ENO1 (enolase 1)
- KLHL29 (kelch like family member 29)
- LCN2 (lipocalin 2)
- CTNNB1 (catenin beta 1)
- SPTBN1 (spectrin beta, non-erythrocytic 1)
- PDIA4 (protein disulfide isomerase family A member 4)
- TES (testin LIM domain protein)
- KLF5 (KLF transcription factor 5)
- HSP90B1 (heat shock protein 90 beta family member 1)
- GDA (guanine deaminase)
- GFPT1 (glutamine--fructose-6-phosphate transaminase 1)
- FTL (ferritin light chain)
- HSPA8 (heat shock protein family A (Hsp70) member 8)
- MYH9 (myosin heavy chain 9)
- FNDC3B (fibronectin type III domain containing 3B)
- AKAP13 (A-kinase anchoring protein 13)
- ASPH (aspartate beta-hydroxylase)
- SQSTM1 (sequestosome 1)
- ATF4 (activating transcription factor 4)
- PTPRK (protein tyrosine phosphatase receptor type K)
- GOLGB1 (golgin B1)
- DSPP (dentin sialophosphoprotein)
- INTS6 (integrator complex subunit 6)
- HSPD1 (heat shock protein family D (Hsp60) member 1)
- EIF1 (eukaryotic translation initiation factor 1)
- HERPUD1 (homocysteine inducible ER protein with ubiquitin like domain 1)
- GCLC (glutamate-cysteine ligase catalytic subunit)
- ZSWIM6 (zinc finger SWIM-type containing 6)
- AGAP1 (ArfGAP with GTPase domain, ankyrin repeat and PH domain 1)
- HNRNPA2B1 (heterogeneous nuclear ribonucleoprotein A2/B1)
- HKDC1 (hexokinase domain containing 1)
- HSPA9 (heat shock protein family A (Hsp70) member 9)
- SLC38A1 (solute carrier family 38 member 1)
- NPM1 (nucleophosmin 1)
- LOC102724023 (glutamine amidotransferase class 1 domain containing 3B)
- HNRNPA1 (heterogeneous nuclear ribonucleoprotein A1)
- SET (SET nuclear proto-oncogene)
- HM13 (histocompatibility minor 13)
- SPTAN1 (spectrin alpha, non-erythrocytic 1)
- CTNNA1 (catenin alpha 1)
- EEF1A1 (eukaryotic translation elongation factor 1 alpha 1)
- KRT18 (keratin 18)
- ARHGAP29 (Rho GTPase activating protein 29)
- MAML2 (mastermind like transcriptional coactivator 2)
- ERO1A (endoplasmic reticulum oxidoreductase 1 alpha)
- NFE2L1 (NFE2 like bZIP transcription factor 1)
- GULP1 (GULP PTB domain containing engulfment adaptor 1)
- APLP2 (amyloid beta precursor like protein 2)
- EEPD1 (endonuclease/exonuclease/phosphatase family domain containing 1)
- RPS12 (ribosomal protein S12)
- ANKRD11 (ankyrin repeat domain 11)
- SLC38A2 (solute carrier family 38 member 2)
- YWHAE (tyrosine 3-monooxygenase/tryptophan 5-monooxygenase activation protein epsilon)
- LRRFIP1 (LRR binding FLII interacting protein 1)
- DSTN (destrin, actin depolymerizing factor)
- SMAD3 (SMAD family member 3)
- DOCK5 (dedicator of cytokinesis 5)
- CATSPERB (catsper channel auxiliary subunit beta)
- EXT1 (exostosin glycosyltransferase 1)
- HDAC9 (histone deacetylase 9)
- MYO1E (myosin IE)
- NCEH1 (neutral cholesterol ester hydrolase 1)
- YWHAG (tyrosine 3-monooxygenase/tryptophan 5-monooxygenase activation protein gamma)
- ANXA2 (annexin A2)
- DNAJA1 (DnaJ heat shock protein family (Hsp40) member A1)
- SLCO1B3-SLCO1B7 (SLCO1B3-SLCO1B7 readthrough)
- DNAJC3 (DnaJ heat shock protein family (Hsp40) member C3)
- RASEF (RAS and EF-hand domain containing)
- HYOU1 (hypoxia up-regulated 1)
- FNIP1 (folliculin interacting protein 1)
- EMP1 (epithelial membrane protein 1)
- GARS1 (glycyl-tRNA synthetase 1)
- SPDYA (speedy/RINGO cell cycle regulator family member A)
- TJP1 (tight junction protein 1)
- MYO5B (myosin VB)
- CALR (calreticulin)
- FRMD5 (FERM domain containing 5)
- SIK3 (SIK family kinase 3)
- TAC4 (tachykinin precursor 4)
- FAM107B (family with sequence similarity 107 member B)
- PGK1 (phosphoglycerate kinase 1)
- RABGEF1 (RAB guanine nucleotide exchange factor 1)
- TXNRD1 (thioredoxin reductase 1)
- TOM1L2 (target of myb1 like 2 membrane trafficking protein)
- ATP2B1 (ATPase plasma membrane Ca2+ transporting 1)
- SOX4 (SRY-box transcription factor 4)
- NEDD4L (NEDD4 like E3 ubiquitin protein ligase)

Decreased expression (100):
NPSR1 CEACAM5 HSD17B12 SCD CEMIP CEACAM6 PRSS3 GMDS ITGB4 GAPDH MUC17 SAMD12 PDIA3 H1-0 ACSS2 CD46 INSIG1 RALGAPA2 DLG1 FLNB GPX2 AVL9 ACACA MUC1 RRBP1
S100A6 LOC112694756 TMEM45B HMGCS1 CD2AP CCNL1 MSI2 FASN FGFR2 ZNF292 SREBF2 FDFT1 NPEPPS PLSCR1 PPDPF SLC7A11 ACSL3 MON2 CASK RNF43 ANLN ARHGEF12 AOPEP GSK3B TAX1BP1
RNF213 ACTN4 LYZ RAB6A ETNK1 IFI27 LPIN1 PIAS1 SLC6A14 SHB MECOM NCOR1 ACSL1 SPINT2 ST14 TRIM31 MSMO1 ETV6 ITFG1 TNRC18 NECTIN2 BIRC6 CEACAM1 SMC4 RREB1
HMGA1 GNAS ABHD17C C1GALT1 TTYH3 ZC3H12B LAMA5 SRPK2 NPC1 NF1 CTSE ELF3 TRPC4AP PLS1 SHROOM3 WWC1 TAPBP CCDC146 PRRC2B SNX13 JUP B4GALT5 WDR45B TBL1XR1 SMC5
